# Pyrimethamine

Organism: Homo sapiens
Source: Harmonizome dataset DeepCoverMOA Drug Mechanisms of Action
Set type: drug perturbation
Association: gene-small molecule associations by differential expression of gene following small molecule perturbation
Measurement: protein expression by mass spectrometry

High expression (100):
- CNTRL (centriolin)
- MYH7B (myosin heavy chain 7B)
- ACTN2 (actinin alpha 2)
- DHFR (dihydrofolate reductase)
- MYH2 (myosin heavy chain 2)
- MYH6 (myosin heavy chain 6)
- DNAH2 (dynein axonemal heavy chain 2)
- ZSCAN29 (zinc finger and SCAN domain containing 29)
- SLC6A17 (solute carrier family 6 member 17)
- CMTM4 (CKLF like MARVEL transmembrane domain containing 4)
- MYH1 (myosin heavy chain 1)
- ANKRD12 (ankyrin repeat domain 12)
- POLE4 (DNA polymerase epsilon 4, accessory subunit)
- ZNF184 (zinc finger protein 184)
- ZDHHC9 (zDHHC palmitoyltransferase 9)
- ZNF175 (zinc finger protein 175)
- MYL3 (myosin light chain 3)
- TTN (titin)
- MCPH1 (microcephalin 1)
- SUMO2 (small ubiquitin like modifier 2)
- CECR2 (CECR2 histone acetyl-lysine reader)
- HPD (4-hydroxyphenylpyruvate dioxygenase)
- MSL3B (MSL complex subunit 3B)
- SAMTOR (S-adenosylmethionine sensor upstream of mTORC1)
- FGF2 (fibroblast growth factor 2)
- ZNF711 (ZFX family zinc finger ZNF711)
- GATA6 (GATA binding protein 6)
- FAM53B (family with sequence similarity 53 member B)
- BAK1 (BCL2 antagonist/killer 1)
- NCKAP1L (NCK associated protein 1 like)
- C1D (C1D nuclear receptor corepressor)
- PDE2A (phosphodiesterase 2A)
- SLC2A13 (solute carrier family 2 member 13)
- EGR1 (early growth response 1)
- COMMD9 (COMM domain containing 9)
- CCAR2 (cell cycle and apoptosis regulator 2)
- MYH3 (myosin heavy chain 3)
- COQ4 (coenzyme Q4)
- RMI2 (RecQ mediated genome instability 2)
- ARHGEF4 (Rho guanine nucleotide exchange factor 4)
- DNAH8 (dynein axonemal heavy chain 8)
- MOCS2 (molybdenum cofactor synthesis 2)
- ASAH1 (N-acylsphingosine amidohydrolase 1)
- KMT2C (lysine methyltransferase 2C)
- SPIDR (scaffold protein involved in DNA repair)
- ODF2L (outer dense fiber of sperm tails 2 like)
- ZNF770 (zinc finger protein 770)
- TDRD6 (tudor domain containing 6)
- BAZ2B (bromodomain adjacent to zinc finger domain 2B)
- B2M (beta-2-microglobulin)
- PLIN2 (perilipin 2)
- DCLRE1B (DNA cross-link repair 1B)
- BNIP2 (BCL2 interacting protein 2)
- CBX6 (chromobox 6)
- SYTL2 (synaptotagmin like 2)
- CYBRD1 (cytochrome b reductase 1)
- TMEM208 (transmembrane protein 208)
- GUCD1 (guanylyl cyclase domain containing 1)
- MARCHF6 (membrane associated ring-CH-type finger 6)
- SLC39A8 (solute carrier family 39 member 8)
- ZNF189 (zinc finger protein 189)
- LIPT1 (lipoyltransferase 1)
- CARD8 (caspase recruitment domain family member 8)
- IFFO2 (intermediate filament family orphan 2)
- SLC38A7 (solute carrier family 38 member 7)
- CYTH3 (cytohesin 3)
- GDE1 (glycerophosphodiester phosphodiesterase 1)
- ZNF611 (zinc finger protein 611)
- RTN1 (reticulon 1)
- NADK (NAD kinase)
- FAM13A (family with sequence similarity 13 member A)
- NR1D1 (nuclear receptor subfamily 1 group D member 1)
- NFATC2 (nuclear factor of activated T cells 2)
- SEMA3A (semaphorin 3A)
- PRKCB (protein kinase C beta)
- UBE2L6 (ubiquitin conjugating enzyme E2 L6)
- C5orf34 (chromosome 5 open reading frame 34)
- PPARG (peroxisome proliferator activated receptor gamma)
- NPHP3 (nephrocystin 3)
- NF1 (neurofibromin 1)
- IKZF5 (IKAROS family zinc finger 5)
- RIBC2 (RIB43A domain with coiled-coils 2)
- CRCP (CGRP receptor component)
- ZNF658 (zinc finger protein 658)
- UVRAG (UV radiation resistance associated)
- WSB2 (WD repeat and SOCS box containing 2)
- TPM1 (tropomyosin 1)
- IPMK (inositol polyphosphate multikinase)
- FAM110A (family with sequence similarity 110 member A)
- TMCC1 (transmembrane and coiled-coil domain family 1)
- SYT17 (synaptotagmin 17)
- ALDH3B1 (aldehyde dehydrogenase 3 family member B1)
- H2AC21 (H2A clustered histone 21)
- ABCA13 (ATP binding cassette subfamily A member 13)
- CBX7 (chromobox 7)
- HNRNPU (heterogeneous nuclear ribonucleoprotein U)
- AURKAIP1 (aurora kinase A interacting protein 1)
- ALDOA (aldolase, fructose-bisphosphate A)
- AMN1 (antagonist of mitotic exit network 1 homolog)
- IER3IP1 (immediate early response 3 interacting protein 1)

Low expression (100):
- PER2 (period circadian regulator 2)
- GJC1 (gap junction protein gamma 1)
- SEMG1 (semenogelin 1)
- AZGP1 (alpha-2-glycoprotein 1, zinc-binding)
- GRK5 (G protein-coupled receptor kinase 5)
- OSGIN1 (oxidative stress induced growth inhibitor 1)
- FOXO1 (forkhead box O1)
- TSPAN3 (tetraspanin 3)
- TRAF3IP2 (TRAF3 interacting protein 2)
- FGA (fibrinogen alpha chain)
- IL17RB (interleukin 17 receptor B)
- ECM1 (extracellular matrix protein 1)
- IFITM3 (interferon induced transmembrane protein 3)
- LAPTM4A (lysosomal protein transmembrane 4 alpha)
- GVINP1 (GTPase, very large interferon inducible pseudogene 1)
- KLHL22 (kelch like family member 22)
- SPRTN (SprT-like N-terminal domain)
- TUB (TUB bipartite transcription factor)
- H3-3A (H3.3 histone A)
- PIP (prolactin induced protein)
- FOXRED2 (FAD dependent oxidoreductase domain containing 2)
- C9orf72 (C9orf72-SMCR8 complex subunit)
- PRSS23 (serine protease 23)
- LRRFIP1 (LRR binding FLII interacting protein 1)
- BHLHA15 (basic helix-loop-helix family member a15)
- CBR1 (carbonyl reductase 1)
- HMOX1 (heme oxygenase 1)
- APOB (apolipoprotein B)
- RELL1 (RELT like 1)
- FOXM1 (forkhead box M1)
- MINDY2 (MINDY lysine 48 deubiquitinase 2)
- BHMT (betaine--homocysteine S-methyltransferase)
- HBA1 (hemoglobin subunit alpha 1)
- CD63 (CD63 molecule)
- CCDC110 (coiled-coil domain containing 110)
- ALDOB (aldolase, fructose-bisphosphate B)
- CDA (cytidine deaminase)
- FGB (fibrinogen beta chain)
- UNC5B (unc-5 netrin receptor B)
- ZNF219 (zinc finger protein 219)
- STYK1 (STY kinase 1)
- LIME1 (Lck interacting transmembrane adaptor 1)
- GK5 (glycerol kinase 5)
- SLC22A23 (solute carrier family 22 member 23)
- EVL (Enah/Vasp-like)
- NRXN3 (neurexin 3)
- TMPO (thymopoietin)
- RBX1 (ring-box 1)
- BBS2 (Bardet-Biedl syndrome 2)
- PPP2R2D (protein phosphatase 2 regulatory subunit Bdelta)
- PHF13 (PHD finger protein 13)
- CLTCL1 (clathrin heavy chain like 1)
- B9D1 (B9 domain containing 1)
- NECAB3 (N-terminal EF-hand calcium binding protein 3)
- FAM241B (family with sequence similarity 241 member B)
- KIAA0513 (KIAA0513)
- LMCD1 (LIM and cysteine rich domains 1)
- FAM171A1 (family with sequence similarity 171 member A1)
- TMEM135 (transmembrane protein 135)
- BTBD3 (BTB domain containing 3)
- F13A1 (coagulation factor XIII A chain)
- ZNF700 (zinc finger protein 700)
- SOD1 (superoxide dismutase 1)
- ATP9B (ATPase phospholipid transporting 9B)
- ICOSLG (inducible T cell costimulator ligand)
- SHFL (shiftless antiviral inhibitor of ribosomal frameshifting)
- RAB30 (RAB30, member RAS oncogene family)
- TC2N (tandem C2 domains, nuclear)
- TESK1 (testis associated actin remodelling kinase 1)
- PDE7A (phosphodiesterase 7A)
- HOXA10 (homeobox A10)
- PLGRKT (plasminogen receptor with a C-terminal lysine)
- SULF2 (sulfatase 2)
- TPGS2 (tubulin polyglutamylase complex subunit 2)
- PPP2CA (protein phosphatase 2 catalytic subunit alpha)
- CCNI (cyclin I)
- ABCA7 (ATP binding cassette subfamily A member 7)
- TRAM2 (translocation associated membrane protein 2)
- PRDM11 (PR/SET domain 11)
- TREX1 (three prime repair exonuclease 1)
- SLC10A4 (solute carrier family 10 member 4)
- TAB3 (TGF-beta activated kinase 1 (MAP3K7) binding protein 3)
- TMEM222 (transmembrane protein 222)
- MCFD2 (multiple coagulation factor deficiency 2, ER cargo receptor complex subunit)
- SF3B5 (splicing factor 3b subunit 5)
- DXO (decapping exoribonuclease)
- KCTD21 (potassium channel tetramerization domain containing 21)
- PIGX (phosphatidylinositol glycan anchor biosynthesis class X)
- BBS7 (Bardet-Biedl syndrome 7)
- RGS19 (regulator of G protein signaling 19)
- RFX3 (regulatory factor X3)
- C12orf60 (chromosome 12 open reading frame 60)
- PPME1 (protein phosphatase methylesterase 1)
- IFFO1 (intermediate filament family orphan 1)
- DNAAF3 (dynein axonemal assembly factor 3)
- ACY1 (aminoacylase 1)
- FAM114A1 (family with sequence similarity 114 member A1)
- ABHD2 (abhydrolase domain containing 2, acylglycerol lipase)
- PRSS8 (serine protease 8)
- CRELD2 (CRELD disulfide isomerase 2)

Link: https://pubchem.ncbi.nlm.nih.gov/compound/4993
